# CPC014 VCAP 24H-ei-232-10.0

Organism: Homo sapiens
Source: Enrichr library LINCS L1000 Chem Pert
Set type: genes differentially expressed after treatment with a drug or compound
Resource: https://clue.io/

Up-regulated or higher (103):
- A4GALT (alpha 1,4-galactosyltransferase (P1PK blood group))
- AASS (aminoadipate-semialdehyde synthase)
- ABCC8 (ATP binding cassette subfamily C member 8)
- ADAMTS8 (ADAM metallopeptidase with thrombospondin type 1 motif 8)
- ADCYAP1 (adenylate cyclase activating polypeptide 1)
- AHCYL2 (adenosylhomocysteinase like 2)
- AKR1C2 (aldo-keto reductase family 1 member C2)
- ANGEL2 (angel homolog 2)
- ANK1 (ankyrin 1)
- ANKRA2 (ankyrin repeat family A member 2)
- APIP (APAF1 interacting protein)
- APOE (apolipoprotein E)
- ARHGEF18 (Rho/Rac guanine nucleotide exchange factor 18)
- ATP2B1 (ATPase plasma membrane Ca2+ transporting 1)
- BBIP1 (BBSome interacting protein 1)
- BICRAL (BICRA like chromatin remodeling complex associated protein)
- BMP15 (bone morphogenetic protein 15)
- BTD (biotinidase)
- C2CD3 (C2 domain containing 3 centriole elongation regulator)
- CACNA1D (calcium voltage-gated channel subunit alpha1 D)
- CALCRL (calcitonin receptor like receptor)
- CALU (calumenin)
- CAPN10 (calpain 10)
- CAPRIN1 (cell cycle associated protein 1)
- CARD10 (caspase recruitment domain family member 10)
- CCDC144A (coiled-coil domain containing 144A)
- CCR1 (C-C motif chemokine receptor 1)
- CEP72 (centrosomal protein 72)
- CEP97 (centrosomal protein 97)
- CFH (complement factor H)
- CLEC16A (C-type lectin domain containing 16A)
- CRTAP (cartilage associated protein)
- CXCL5 (C-X-C motif chemokine ligand 5)
- DAPK1 (death associated protein kinase 1)
- DIMT1 (DIM1 rRNA methyltransferase and ribosome maturation factor)
- DNMT3L (DNA methyltransferase 3 like)
- DPYSL4 (dihydropyrimidinase like 4)
- EHD2 (EH domain containing 2)
- EN2 (engrailed homeobox 2)
- EPCAM (epithelial cell adhesion molecule)
- EPS15 (epidermal growth factor receptor pathway substrate 15)
- ESYT1 (extended synaptotagmin 1)
- ETAA1 (ETAA1 activator of ATR kinase)
- ETV2 (ETS variant transcription factor 2)
- GABRA6 (gamma-aminobutyric acid type A receptor subunit alpha6)
- GDF10 (growth differentiation factor 10)
- GHR (growth hormone receptor)
- GNAT1 (G protein subunit alpha transducin 1)
- GPD2 (glycerol-3-phosphate dehydrogenase 2)
- GYG2 (glycogenin 2)
- HTR5A (5-hydroxytryptamine receptor 5A)
- IGHM (immunoglobulin heavy constant mu)
- IL15 (interleukin 15)
- IL17RB (interleukin 17 receptor B)
- KCNJ12 (potassium inwardly rectifying channel subfamily J member 12)
- KDM4A (lysine demethylase 4A)
- KIF17 (kinesin family member 17)
- KPNB1 (karyopherin subunit beta 1)
- LHFPL6 (LHFPL tetraspan subfamily member 6)
- LHX3 (LIM homeobox 3)
- LOC145678
- LOXL2 (lysyl oxidase like 2)
- MACO1 (macoilin 1)
- MELK (maternal embryonic leucine zipper kinase)
- MEST (mesoderm specific transcript)
- MRPL33 (mitochondrial ribosomal protein L33)
- NEU2 (neuraminidase 2)
- NFIB (nuclear factor I B)
- NOX4 (NADPH oxidase 4)
- NPAS1 (neuronal PAS domain protein 1)
- NPAS2 (neuronal PAS domain protein 2)
- NPM1 (nucleophosmin 1)
- NPY (neuropeptide Y)
- NR0B1 (nuclear receptor subfamily 0 group B member 1)
- NR0B2 (nuclear receptor subfamily 0 group B member 2)
- NUBP2 (NUBP iron-sulfur cluster assembly factor 2, cytosolic)
- PACC1 (proton activated chloride channel 1)
- PIN1P1 (peptidylprolyl cis/trans isomerase, NIMA-interacting 1 pseudogene 1)
- PLS1 (plastin 1)
- PPFIBP2 (PPFIB scaffold protein 2)
- PPIA (peptidylprolyl isomerase A)
- PPIL2 (peptidylprolyl isomerase like 2)
- PPP6R1 (protein phosphatase 6 regulatory subunit 1)
- PRCP (prolylcarboxypeptidase)
- PTGDR (prostaglandin D2 receptor)
- PTPN21 (protein tyrosine phosphatase non-receptor type 21)
- PTPRO (protein tyrosine phosphatase receptor type O)
- QKI (QKI, KH domain containing RNA binding)
- RAB14 (RAB14, member RAS oncogene family)
- RALBP1 (ralA binding protein 1)
- RASA1 (RAS p21 protein activator 1)
- RENBP (renin binding protein)
- SLCO5A1 (solute carrier organic anion transporter family member 5A1)
- SRCAP (Snf2 related CREBBP activator protein)
- SYNGR3 (synaptogyrin 3)
- TAF5 (TATA-box binding protein associated factor 5)
- TCF12 (transcription factor 12)
- TLE6 (TLE family member 6, subcortical maternal complex member)
- UGT8 (UDP glycosyltransferase 8)
- VWA7 (von Willebrand factor A domain containing 7)
- WASHC3 (WASH complex subunit 3)
- WFDC8 (WAP four-disulfide core domain 8)
- XK (X-linked Kx blood group antigen, Kell and VPS13A binding protein)

Down-regulated or lower (156):
AASDHPPT, ABHD2, ACSL5, ACTR5, ADAMTS6, ADGRB1, ADGRE5, ADPRH, ALDH4A1, ANKRD36BP2, ANXA11, APC2, APOC4, ASGR1, ASGR2, ASH1L, ASIC3, ATP6V0C, ATP9A, ATRX, BABAM2, BAHD1, BIN1, BMP1, BRCA2,
BTC, C19orf53, C2CD2, C6orf62, C8A, C9, CABIN1, CACNA1E, CADM4, CALML5, CAPN2, CAPNS1, CAPRIN1, CASP3, CBLB, CBX8, CCDC170, CCDC81, CCDC85B, CD24, CD84, CDC25A, CDC42, CDK2, CDV3,
CENPM, CHCHD7, CHD9, CHIC2, CLCA1, CLIC3, CNN3, CNOT4, CNOT6, COL6A1, CPNE1, CR2, CRIPT, CROCC, CRYBB1, CRYBB2P1, CSPG5, CTNND1, CTTN, DBP, DIAPH1, DICER1, DKC1, DLK2, DNAJC9,
DOK2, DOT1L, DPT, DSG2, DTNB, DUSP4, DUX1, EAF2, EDA, EEA1, EED, EFCAB14, EIF1, EIF4A1, ESS2, ETS2, EXD3, EXOC3, FBN1, FBXO11, FHL1, FN1, GLOD4, GMDS, GOLPH3L,
GPR161, GPRC5B, HAUS6, HEG1, HGF, HMBS, HNRNPH2, HNRNPH3, HNRNPU, ICA1, ICAM3, KIFBP, LINC00652, LSR, LYRM1, MBNL2, ME2, METRN, MOG, MTFR1, MYBL2, MYL9, NIBAN1, NRCAM, OXCT1,
P2RY13, P4HA2, PAK6, PGRMC1, PLXNA1, PSMG1, QTMAN, RAB27A, RBM6, RFX5, SCAND1, SEC22B, SEC61A2, SHB, SIKE1, SLC22A1, SLC25A16, SLC25A46, SMNDC1, SNCA, SNTB2, SRC, TCEA2, TIMM17B, TIMP2,
TPD52L2, TRIB1, TUBB6, VPS72, YJU2, ZMYM2
